Snare Complexin3 Cone Clock GSE155550 1
Mus musculus, Enrichr library RNAseq Automatic GEO Signatures Mouse

Study: GSE155550
Set type: genes differentially expressed between conditions of a GEO RNA-seq study

Up-regulated or higher (250):
Bmpr1a, Ybx3, Cbll1, Rbpj-ps3, Grm8, Pclo, Slamf1, Gpr152, Btbd8, Adnp, Wdr76, Diaph3, Rarres2, Rapgef4, Ttc7b, Map2, Gm44063, Sertm1, Ccne2, Uri1, Ccdc50, Vtn, Zfp984, Cacnb2, Gm5898,
Eif5a2, Tmf1, Ccdc136, Mfap1a, Ammecr1, Cep126, Ankrd31, Ipmk, Pla2g7, Wwp1, Rpgr, Itga4, Atrx, Reep6, Cxcr6, Elovl2, Orm2, Ythdf3, Galnt13, Gm13378, Polr3k, Tep1, Phc3, Gm9392, Cabp7,
Gm29013, Gm21092, Gsg1l2, Csmd1, Tnrc6b, Slc24a2, Zcchc7, Klf7, Frmpd2, Pkd2l2, Elmod1, Sh3glb1, Crispld1, Pkp2, Rp1, Ankrd33b, Syne1, Ppp2r2b, Zfp948, Gm19087, Top2b, Dpy19l4, Hmgcll1, Uhmk1, Cep290,
Fyco1, Rock2, Casp7, Sv2b, Pdzph1, Zfp1009, Syt1, Ankrd16, Qser1, Dhx9, Sphkap, Leo1, Agpat3, Kif2a, Wapl, Dync2h1, Cdh18, Macf1, Loxl4, Ccnl1, Cacna1s, Dock10, Gas7, Lrp2bp, Zfp804a,
Zkscan8, Smpdl3a, Dnaaf11, Gm15039, Hs3st3b1, Shisa6, Bicc1, Gm14308, Uba6, Pex5l, Styx-ps, Iqgap1, Chd7, Cadm2, Map4k3, Gm15789, Dusp14, Cdr1, Tas2r108, Ccdc14, Memo1, Maml2, Phxr4, Ppig, Gm15982,
Rdh12, Ccdc73, Hprt1, Plpp5, Adra2a, Fyb2, Ndrg1, Arfgef1, Pcdha11, Rasa1, Ro60, RP23-440M14.3, Ppfia2, Scoc, Impg1, Trp53inp1, Ermn, Glp2r, Pcdha9, RP23-202K1.1, Crxos, Zfp322a, C77370, Tube1, Nipbl,
Pcdhga12, Pycard, Wnt16, Gm10097, Kif4, Zfp654, 2610021A01Rik, Cep63, Cnot6, Ccar1, Epb41, Fabp7, Hspb6, Spock1, Fam149a, Zfp800, Gm15170, Igf2bp2, Vps37a, Tpr, Wdr17, Crb1, Spata9, Son, Hcls1,
Thrb, Cdcp3, Armc8, Egr1, Wdr89, Ccdc85a, Tmem161b, Cdh2, Ankrd49, Tax1bp1, Atp11c, Clca1, Gm14416, Thoc2, Slc72a1, Opn1sw, Zfp365, Slc4a7, Megf9, Fbxo8, Trhde, Dnttip2, Ppef2, Ms4a7, Rbbp6,
Gm9403, Dipk1a, Pla2r1, Gm7329, Gm5931, Bmp2, Brwd3, Rabep1, Ebag9, Ptprg, Dnah9, Fkbp14, Hcn1, Fryl, BB114814, Lrrc1, Lrit2, Zfp148, Fabp12, Pter, Plcz1, Zfp536, 6820431F20Rik, Calb1, Gm15042,
Dclk1, Cry1, Zbtb24, Pdcd5, Cilk1, Emsy, Rnf144a, Dmd, Nfil3, Rtl8a, Senp6, Or2y7, Ccn4, Mkrn2, Smc4, Lztfl1, Fabp4, Kdm4c, Calu, Ip6k2, Mbnl1, Impg2, Sh3gl2, Olfm1, Trpc3

Down-regulated or lower (250):
4930578G10Rik, Abca1, Abhd17a, AC244694.1, Acap3, Ache, Acp3, Adam15, Adamtsl5, Adcy5, Alad, Arhgap31, Atf5, Atp13a2, Atp5mc1, Atp6v0c-ps2, Atp6v0e2, Bcl2l1, Bcl9l, Bcorl1, Bend4, Bsg, Btbd35f11, Btd, Camk2n1,
Camsap3, Cap2, Cbarp, Ccdc124, Ccl21a, Cd37, Cdc34, Chd5, Chkb, Cic, Clstn3, Clu, Cox5b, Cplx3, Crtc2, CT868723.1, Cyth1, Cyth2, D430019H16Rik, D630023F18Rik, Dbp, Ddo, Ddt, Degs2, Dgat2,
Cit, Diras1, Dusp6, Ece1, Eeig1, Eif3b, Elovl5, Engase, Enho, Eno2, Nbl1, Ephb2, Ephx1, Ercc3, Etv5, Fads2, Fads3, Fahd2a, Fam219a, Fastk, Ffar4, Fgf15, Fkbp4, Fkbp9, Foxo6,
Ftl1, Fzd10, Gaa, Gab2, Gipc1, Gm10221, Gm10600, Gm10709, Gm12918, Gm13301, Gm14849, Gm15459, Gm17084, Gm18988, Gm2163, Gm3052, Gm3883, Gm4366, Gm4726, Gm4792, Gm5859, Gm7488, Gm7658, Gm7816, Gm9843,
Gsta4, Gstp1, Guca1a, Gzmm, H2-D1, H2-Q5, Hagh, Hdac5, Hexa, Hid1, Hsd17b7, Ier3, Ilk, Iqsec3, Itm2c, Itpkb, Kazn, Kcng4, Kcnj3, Kcnk3, Kdr, Knstrn, Lactbl1, Ldhb-ps, Lman1l,
Lmo2, Lmod1, Lrrc73, Lxn, Mapk4, Mast3, Mfge8, Mgll, Mid1, Mien1, Mki67, Mllt1, Mpnd, Mt1, Mtfp1, Myh9, Naa38, Natd1, Nbeal2, Ncs1, Ndufb9, Ndufv1, Nectin1, Nell2, Nr1d1,
Nr1d2, Tec, Otop3, Ovca2, Padi2, Pafah2, Pagr1a, Paqr4, Pcdh1, Pde4d, Pdp2, Per3, Phb2, Phf24, Phf5a, Pigv, Pik3ip1, Plekhg5, Plin2, Plk5, Pls3, Plxnc1, Ppfia4, Ppp1r3e, Ppp2r5b,
Prdx5, Mbp, Prps2, Prr36, Prrt2, Prxl2b, Psd, Ptbp1, Ptpn3, Ptprs, Rasa3, Rasl10b, Rerg, Rmdn3, Rnasek, RP23-179K7.3, Rpl10-ps3, Rpl37a, Rps15, Rps18-ps5, Rps18-ps6, Rsad1, Runx1t1, Ryr1, Scn7a,
Sdc4, Sec14l2, Selenbp1, Sfxn5, Sh2d2a, Shank2, Shisa7, Slc19a1, Slc25a20, Slc2a3, Slc6a2, Slc6a8, Smco1, Smim7, Spata31f1a, Spata31f3, Sphk2, Spred3, Spry4, Srebf2, Sspo, Sytl2, Tef, Tex28, Thap7,
Thra, Tle3, Tmem205, Tmem38a, Tmem9, Tmem91, Tram1l1, Trappc1, Trim3, Trio, Twnk, Ubb, Unc5b, Vmn2r-ps54, Vmn2r30, Vrk2, Wbp1, Wfs1, Wnk2, Yju2, Ywhag, Yy2, Zfp1003, Zfp341, Zfp775
